Organism: Homo sapiens
Source: Harmonizome dataset LINCS L1000 CMAP Signatures of Differentially Expressed Genes for Small Molecules
Set type: small molecule perturbation
Association: gene-small molecule associations by differential expression of gene following small molecule perturbation
Measurement: gene expression by L1000 assay

Increased expression (84):
- 1060P11.3
- ABCA8 (ATP binding cassette subfamily A member 8)
- ACKR3 (atypical chemokine receptor 3)
- ADAMTS5 (ADAM metallopeptidase with thrombospondin type 1 motif 5)
- AKAP12 (A-kinase anchoring protein 12)
- ALDH1A3 (aldehyde dehydrogenase 1 family member A3)
- AMIGO2 (adhesion molecule with Ig like domain 2)
- APOD (apolipoprotein D)
- AREG (amphiregulin)
- ARL4C (ARF like GTPase 4C)
- ARL6IP5 (ARF like GTPase 6 interacting protein 5)
- BASP1 (brain abundant membrane attached signal protein 1)
- CCDC92 (coiled-coil domain containing 92)
- CCNG2 (cyclin G2)
- CD24 (CD24 molecule)
- CPS1 (carbamoyl-phosphate synthase 1)
- CSRP1 (cysteine and glycine rich protein 1)
- CXCL1 (C-X-C motif chemokine ligand 1)
- CXCL3 (C-X-C motif chemokine ligand 3)
- CXCL5 (C-X-C motif chemokine ligand 5)
- CXCL8 (C-X-C motif chemokine ligand 8)
- DNAJC12 (DnaJ heat shock protein family (Hsp40) member C12)
- DUSP6 (dual specificity phosphatase 6)
- E2F2 (E2F transcription factor 2)
- EDN3 (endothelin 3)
- EIF5A (eukaryotic translation initiation factor 5A)
- ELK3 (ETS transcription factor ELK3)
- EMP1 (epithelial membrane protein 1)
- EPHA3 (EPH receptor A3)
- EXOSC4 (exosome component 4)
- FGFR1 (fibroblast growth factor receptor 1)
- GALNT7 (polypeptide N-acetylgalactosaminyltransferase 7)
- GLIPR1 (GLI pathogenesis related 1)
- GNLY (granulysin)
- GPRC5A (G protein-coupled receptor class C group 5 member A)
- HMOX1 (heme oxygenase 1)
- HS3ST1 (heparan sulfate-glucosamine 3-sulfotransferase 1)
- ID1 (inhibitor of DNA binding 1)
- IER3 (immediate early response 3)
- IFI27 (interferon alpha inducible protein 27)
- IFI6 (interferon alpha inducible protein 6)
- IGF2BP3 (insulin like growth factor 2 mRNA binding protein 3)
- IGFBP3 (insulin like growth factor binding protein 3)
- IL1A (interleukin 1 alpha)
- IL1B (interleukin 1 beta)
- IL1RN (interleukin 1 receptor antagonist)
- ISG15 (ISG15 ubiquitin like modifier)
- KCNJ16 (potassium inwardly rectifying channel subfamily J member 16)
- KCNK1 (potassium two pore domain channel subfamily K member 1)
- KLF10 (KLF transcription factor 10)
- KRT18 (keratin 18)
- KRT7 (keratin 7)
- KRT8 (keratin 8)
- LCP1 (lymphocyte cytosolic protein 1)
- LDLR (low density lipoprotein receptor)
- MAP1B (microtubule associated protein 1B)
- MMD (monocyte to macrophage differentiation associated)
- MME (membrane metalloendopeptidase)
- MT1F (metallothionein 1F)
- NAMPT (nicotinamide phosphoribosyltransferase)
- PDE4B (phosphodiesterase 4B)
- PDGFA (platelet derived growth factor subunit A)
- PFKM (phosphofructokinase, muscle)
- PHLDA1 (pleckstrin homology like domain family A member 1)
- PI3 (peptidase inhibitor 3)
- PPBP (pro-platelet basic protein)
- PTN (pleiotrophin)
- RAB11FIP1 (RAB11 family interacting protein 1)
- RAB29 (RAB29, member RAS oncogene family)
- RAPGEF2 (Rap guanine nucleotide exchange factor 2)
- RBM47 (RNA binding motif protein 47)
- RBP1 (retinol binding protein 1)
- RTN2 (reticulon 2)
- SERPINA3 (serpin family A member 3)
- SIK1 (salt inducible kinase 1)
- SLC1A1 (solute carrier family 1 member 1)
- SOX4 (SRY-box transcription factor 4)
- ST3GAL5 (ST3 beta-galactoside alpha-2,3-sialyltransferase 5)
- SYT1 (synaptotagmin 1)
- TAGLN2 (transgelin 2)
- TFPI (tissue factor pathway inhibitor)
- TP53BP2 (tumor protein p53 binding protein 2)
- TSPAN13 (tetraspanin 13)
- YTHDF1 (YTH N6-methyladenosine RNA binding protein F1)

Decreased expression (32):
COBLL1, COL1A1, COL1A2, COL5A1, MYCBP, PDLIM1, DMD, BNC2, SORL1, CRKL, CTSH, VGLL4, IGKV4-1, ALDH5A1, THAP11, ALDOA, NR2F2, BGN, AKAP8, TSPYL5, DNAJB6, BRD4, SCUBE2, HOXC10, LTF,
ADI1, COL2A1, COMP, NCOR1, TRIM29, FGFR3, MECOM

Gene list: BRD-K77908580_entinostat_PC3_24_h_0.04_um
